Organism: Homo sapiens
Source: Enrichr library LINCS L1000 Chem Pert
Set type: genes differentially expressed after treatment with a drug or compound
Resource: https://clue.io/

Up-regulated or higher (87):
SPINK1, TMC5, GPM6A, AMBP, APOB, CFB, RARRES2, TSPAN8, AHSG, ALDH1A2, IGFBP2, ADGRF5, MAGEA6, CLIC5, CP, APOC3, REEP5, IGFBP7, LGR5, IGFBP1, BAD, GC, GNG10, UBE2E3, THY1,
COL5A1, FABP1, PPP1CB, CLGN, STAB1, MAOA, CCL20, ASRGL1, PSPH, FGL1, TUBA1A, TMED7, DKK3, VNN1, PLOD2, SDCBP, COL3A1, CRP, SERPINA7, APOA2, ITIH3, IQGAP2, HNMT, TMEM14B, CCND2,
NREP, RNASE6, SERPIND1, ALB, ITGAV, CRLF1, DACH1, SDC2, C9, ASPN, DSE, NEK7, CFTR, HAMP, HOMER2, CYP3A5, ATP6AP2, PHYH, CHN2, PXDN, ACSL5, PGK1, LYPLA1, APOH, FKBP1B,
MAN1A1, SELENOP, HRG, GGH, KCTD12, APOA1, RPS4Y1, F13A1, PLEKHB1, SCML1, GHITM, DPYSL2

Down-regulated or lower (91):
ADM, AHNAK2, ARID4B, AURKA, BAMBI, BCL6, BHLHE40, BTG1, CA12, CBR3, CDC25A, CDC42EP4, CDCA4, CDKN1B, CEBPA, CITED2, CYP1B1, DDIT4, DKK1, DNAJB1, DNTTIP2, DSG3, DUSP4, DUSP5, EGR2,
FASTKD5, FMO1, FOSL1, FZD7, GATA2, GATA3, HBB, HES1, HMOX1, HOXC6, ID1, IER2, IER3, IER5, IGFBP6, JUNB, KANK1, KRT13, KRT14, KRT15, KRT17, KRT5, KRT6A, KRT6B, KRT81,
LTF, LYPD3, MAFF, MALL, MAT2A, MKNK2, MYC, NFKBIA, NOP56, NQO1, NR4A2, NTRK2, PFKFB3, PHLDA1, PKP1, PTPRO, RAP2B, RARRES1, RBM15, RBM34, SCGB2A2, SERPINB3, SERPINB5, SFRP1, SGK1,
SIK1, SLPI, SPRR1A, SPRR1B, SPRR2B, SPRR3, TFAP2A, TFAP2C, TFF1, TIPARP, TPD52L1, WEE1, WNT5A, ZFAND5, ZFP36, ZFP36L2

Gene set: LJP005 BT20 3H-CGP-60474-3.33
